Gene set: BB-33-HC27_1uM
Species: Homo sapiens
Database: Harmonizome dataset NIBR DRUG-seq U2OS MoA Box Gene Expression Profiles
Description: Dose=1uM, 2-cyano-4-(2-hydroxyethoxy)-N-methyl-6-(spiro[3.5]nonan-7-ylmethylamino)pyrimidine-5-carboxamide, Cathepsin S Inhibitors targeting CTSS (Novartis, 25030810)
Link: https://pubchem.ncbi.nlm.nih.gov/compound/25030810
Set type: drug perturbation
Association: gene-drug perturbation associations by differential expression of gene following drug perturbation
Measurement: gene expression by RNA-seq

Increased expression (3):
- TIMM8B (translocase of inner mitochondrial membrane 8 homolog B)
- APRT (adenine phosphoribosyltransferase)
- FAU (FAU ubiquitin like and ribosomal protein S30 fusion)

Decreased expression (2):
- MAFK (MAF bZIP transcription factor K)
- COL1A1 (collagen type I alpha 1 chain)
